Increased drug resistance in PANC-1, Irinotecan 500.0 nM
Homo sapiens, BioGRID ORCS

KO of the hit gene results in increased resistance to irinotecan in a PANC-1 cell background

Cells: PANC-1 (Pancreatic Cancer Cell Line)
Setup: Drug Exposure, 14 Days, Irinotecan 500.0 nM
Phenotype: response to chemicals
Library: GECKO v2 (CRISPRn, knockout, Cas9)
Format: Pool, positive selection
Genes scored: 20601
Analysis: Log2 Fold Change (L2FC)
Hit criterion: Score.2 (p-Value) < 0.01
Study: Ramaker RC (2021), PMID 34049503

Hits (340):
SERPINF2, FOXD4, MIR760, PNN, SPA17, TRMT6, MIR489, MIR4431, CCDC88A, MIR5684, RESF1, ALG5, VSTM2L, RPL22L1, MIR1302-1, VNN1, TBPL2, SOCS7, CLUL1, PIK3CB, BRWD1, PDZK1IP1, TRAM1L1, ORM2, KIFC1,
MBD3L2, H2AC14, MAS1, E2F7, FOLR1, MIR3195, ZCWPW1, MIR1273H, MIR4764, NABP1, 102465432, ZAR1, MAGEB10, HAUS2, UNC45B, KAT2A, MIR4286, SPINK6, TANK, TAF9, PTPN7, MIR5195, ACOT1, DDX19B, COL9A1,
ARL5A, CYP27B1, SKP1, GRTP1, MIR6790, PGM3, LGALS13, MIR4447, ZNF548, MIR4481, TEX35, XRN2, DPH6, OTUB2, MIR6823, MYO1A, DTNA, MIR3130-1, ATP11C, VPS45, ZSCAN5B, PPIAL4G, TTC21B, ZFYVE21, MIR6131,
TGFBR3L, MIR4284, MIR7110, UPF3B, NR1H3, MIR6807, DPP8, MIR3972, MIR378B, MDP1, TGM5, B3GLCT, COX19, MIR661, MIR4274, TBPL1, MIR3180-3, SIRT2, PARG, MIR3921, PLXNB3, BSX, MIR195, ADAM32, MAGEA1,
LPGAT1, SPIRE2, MIR1243, MIR4705, STK17B, STRADB, ZYG11A, DNAJC5G, LY75, C9orf152, MIR198, FBXL13, RFWD3, DCAF1, FERMT2, TRPV1, MIR2053, MIR6756, DIDO1, STING1, MIR4497, EFNA2, MIR532, CGREF1, SCOC,
VXN, MIR190B, SH2D2A, MIR4306, MIR6885, MIR6749, GNAT3, CUEDC2, RHOBTB3, MYO1E, SPON1, HCFC2, SERPINC1, APOL6, PPME1, WNT10A, TSPEAR, KLHL10, PRKN, CNKSR3, MIR7845, MIR1272, MYO3A, F8A1, TNIP2,
GPRASP3, EFCC1, RBBP7, MPO, MIR2277, RGL3, MIR191, IFNL4, CCDC136, OVOL3, CHP2, COQ8B, MIR3621, BIN3, TTC5, TMEM61, MIR4292, SERINC1, FAU, ENOX2, LRRC37B, MIR4422, MIR6165, GPR156, LMNA,
LINC02915, OR56B4, RMND1, LYRM1, DLL1, FERMT3, MIR629, ITFG2, NALCN, CFAP99, ABCB6, MIR6078, ZNF319, DNAH11, MIR4664, RABL3, ZNF197, MIR4515, GREB1, MIR6801, PIGL, TUBGCP4, NUDT14, RFPL4A, S100A1,
MIR7855, MIR200B, MIR190A, MYD88, MIR6893, NCK2, OR56A5, SELENBP1, PLK5, C5orf34, THAP12, BOD1, SLC35G5, MIR3161, TUBD1, MTAP, IRX4, XPO5, ADI1, KRTAP16-1, TRIM31, SULT1C3, POLR1E, PTPN14, TUBA1A,
COX7A1, PHF5A, C2orf78, RNF7, OR6C70, MIR4320, STK38, ABCA9, KRTAP13-3, RND1, F11, MIR129-2, RASA2, SLC67A1, MIR6832, CANX, MIR302E, HGD, CDC40, TMEM35B, MIR3182, SLC37A1, LINC02870, CYP2U1, SLC5A3,
XAGE2, ACSM5, KYAT1, MIR10B, DCAF8, KIAA1958, NCR3LG1, HSPD1, VTCN1, LRWD1, MIR3177, PLAGL2, MIR892A, MIR93, BCL2L1, NADK2, KCTD15, GLUD2, NSDHL, MIR1915HG, MIR3926-1, NLRP5, CDK16, MIR29B2, IFI30,
KIF15, SPDEF, OR2L13, MIR1267, CFP, HAGH, MIR6821, MIR5697, PLA2G4A, SEC31A, RBIS, ERV3-1, CMBL, VWA5A, TXNDC5, hsa-mir-3118-5, MIR4479, MIR934, MIR4493, TIPRL, INPP4A, PODNL1, BABAM2, MAP4K5, OTUB1,
THEMIS2, C11orf65, TLR10, MIR107, ASAH2, RANGRF, TIA1, HIC2, CRB2, ACER2, MIR6829, MIR432, H2BW1, XRCC1, YBX3, PLAAT4, NXNL2, MIR4776-1, RRP15, AP5Z1, ANKRD29, CCN4, PARP4, GJA5, MIR8071-1,
MIR1302-7, XAGE3, RBM34, TNFRSF9, MIR4709, CARMIL1, ZNF85, DNALI1, SGTB, SOX13, SPATA22, C6orf132, MIR92A2, RAP1A, ZNF559
